Organism: Homo sapiens
Source: Enrichr library LINCS L1000 Chem Pert
Set type: genes differentially expressed after treatment with a drug or compound
Resource: https://clue.io/

Up-regulated or higher (153):
FMO3, FBLN1, FBP1, RIDA, IGL, SHANK2, AQP1, NR4A2, ASPN, FOS, MEIS1, TPP1, STON1, TPSAB1, HES1, PLCB1, HSD11B1, LMO2, CD52, PCK1, KYNU, CPE, FHL1, SERPINA3, TRBC1,
MMP12, RARRES2, MXRA5, RBP4, CLU, SST, H1-2, ARHGAP32, IGFBP2, IDS, FOXF1, SPARCL1, FABP4, GREM1, PCDH17, TF, CA2, JAM2, CRP, LGALS3, HLA-DMA, RGS5, KCNJ2, C1S, MAOA,
EPHX1, TMT1A, LYN, PTPRC, MT1F, MEF2C, MGP, GLUL, BLNK, RNF130, CD302, GPRASP1, ECHDC2, SULF1, MDFIC, BCHE, C3, VAV3, SFRP4, ENPEP, CD9, GATM, ESR1, CLEC11A, FMO2,
ADIRF, SRD5A1, STC1, MEIS2, ANGPTL2, BCL11A, S100A8, CYP2J2, ANKRD46, IRF6, RAMP1, FRY, FAM107A, C7, RAP1GAP, LDB2, MAN1A1, PRKAR2B, REEP5, FGFR2, PCSK1, CSTA, VEGFA, SELENOP, SH3BGRL,
LTBP1, EMP1, TYROBP, PLIN1, NEBL, MT1E, PCOLCE2, RBP1, TSPAN7, ALDH1L1, F3, ACKR3, P2RX5, ADH1C, BTG2, CXADR, GM2A, CAV1, A2M, GPNMB, TMEM231, MYH11, ZNF331, CHI3L1, MT1M,
ALDH5A1, ENPP2, AKR1C2, MMP9, RGS16, RNASET2, LAMP3, IGFBP5, ADH1B, SERPING1, THBD, TMEM47, NGRN, SERPINF1, CAMK2N1, PPFIBP1, CAST, RASGRP1, STEAP1, EGR1, COL3A1, IGHM, MT1H, CFD, PLVAP,
CD74, MT1X, PDLIM3

Down-regulated or lower (86):
- ALDH1A1 (aldehyde dehydrogenase 1 family member A1)
- ASCC3 (activating signal cointegrator 1 complex subunit 3)
- ATP1B1 (ATPase Na+/K+ transporting subunit beta 1)
- AURKA (aurora kinase A)
- BIN1 (bridging integrator 1)
- BNIP3 (BCL2 interacting protein 3)
- CALML5 (calmodulin like 5)
- CBX1 (chromobox 1)
- CCNA2 (cyclin A2)
- CD24 (CD24 molecule)
- CDC25A (cell division cycle 25A)
- CDC25B (cell division cycle 25B)
- CKS2 (CDC28 protein kinase regulatory subunit 2)
- CLTA (clathrin light chain A)
- COA3 (cytochrome c oxidase assembly factor 3)
- CSE1L (chromosome segregation 1 like)
- CYP1B1 (cytochrome P450 family 1 subfamily B member 1)
- CYTL1 (cytokine like 1)
- DKK1 (dickkopf Wnt signaling pathway inhibitor 1)
- DLGAP5 (DLG associated protein 5)
- DNAJB1 (DnaJ heat shock protein family (Hsp40) member B1)
- DPP4 (dipeptidyl peptidase 4)
- EIF2S2 (eukaryotic translation initiation factor 2 subunit beta)
- EIF4E (eukaryotic translation initiation factor 4E)
- FBL (fibrillarin rRNA 2'-O-methyltransferase)
- FHL2 (four and a half LIM domains 2)
- GRSF1 (G-rich RNA sequence binding factor 1)
- H2AX (H2A.X variant histone)
- HDAC2 (histone deacetylase 2)
- HDDC2 (HD domain containing 2)
- HMGCS1 (3-hydroxy-3-methylglutaryl-CoA synthase 1)
- HNRNPD (heterogeneous nuclear ribonucleoprotein D)
- HNRNPDL (heterogeneous nuclear ribonucleoprotein D like)
- HOXA10 (homeobox A10)
- HOXA5 (homeobox A5)
- HSPA1A (heat shock protein family A (Hsp70) member 1A)
- HSPA8 (heat shock protein family A (Hsp70) member 8)
- HSPH1 (heat shock protein family H (Hsp110) member 1)
- IVNS1ABP (influenza virus NS1A binding protein)
- KIF20A (kinesin family member 20A)
- KPNB1 (karyopherin subunit beta 1)
- KRT10 (keratin 10)
- KRT14 (keratin 14)
- MARCKS (myristoylated alanine rich protein kinase C substrate)
- MARCKSL1 (MARCKS like 1)
- MELK (maternal embryonic leucine zipper kinase)
- MET (MET proto-oncogene, receptor tyrosine kinase)
- MRPS2 (mitochondrial ribosomal protein S2)
- NCAPG (non-SMC condensin I complex subunit G)
- NOP56 (NOP56 ribonucleoprotein)
- NUP62 (nucleoporin 62)
- PACSIN2 (protein kinase C and casein kinase substrate in neurons 2)
- PARP2 (poly(ADP-ribose) polymerase 2)
- PAX8 (paired box 8)
- PCNA (proliferating cell nuclear antigen)
- PDGFC (platelet derived growth factor C)
- PEG10 (paternally expressed 10)
- PRKCA (protein kinase C alpha)
- PSMG1 (proteasome assembly chaperone 1)
- PUF60 (poly(U) binding splicing factor 60)
- RAE1 (ribonucleic acid export 1)
- RASA1 (RAS p21 protein activator 1)
- RCHY1 (ring finger and CHY zinc finger domain containing 1)
- RRAS2 (RAS related 2)
- RRM2 (ribonucleotide reductase regulatory subunit M2)
- RRS1 (regulator of ribosome synthesis 1)
- S100A10 (S100 calcium binding protein A10)
- SEPTIN11 (septin 11)
- SFN (stratifin)
- SMAD3 (SMAD family member 3)
- SPDL1 (spindle apparatus coiled-coil protein 1)
- SYNCRIP (synaptotagmin binding cytoplasmic RNA interacting protein)
- TCN1 (transcobalamin 1)
- TIMM9 (translocase of inner mitochondrial membrane 9)
- TM4SF1 (transmembrane 4 L six family member 1)
- TNFRSF10B (TNF receptor superfamily member 10b)
- TNFRSF11B (TNF receptor superfamily member 11b)
- TOP2A (DNA topoisomerase II alpha)
- TRAPPC3 (trafficking protein particle complex subunit 3)
- TUBB4B (tubulin beta 4B class IVb)
- TXLNA (taxilin alpha)
- TYMS (thymidylate synthetase)
- UBAP2 (ubiquitin associated protein 2)
- UBE2C (ubiquitin conjugating enzyme E2 C)
- USP1 (ubiquitin specific peptidase 1)
- XBP1 (X-box binding protein 1)

Set: LJP005 HA1E 24H-CGP-60474-0.37
